Rat liver 4 months vs 12 months GSE11097 aging:190
Rattus norvegicus, Enrichr library Aging Perturbations from GEO

Study: GSE11097
Set type: genes differentially expressed between older and younger samples
Resource: http://www.ncbi.nlm.nih.gov/geo/

Up-regulated or higher (301):
A1I3, Aadat, Acadm, Acly, Acox2, Acsl1, Acsl5, Actg1, Adh1c, Adk, Agtr1a, Agxt, Agxt2, Ahcy, Ahsg, Akr1a1, Akr1c14, Akr1d1, Alas1, Aldh3a2, Aldh7a1, Aldob, Anxa5, Apoa4, Apoc3,
Apoe, Aqp9, Arg1, Asl, Ass1, Atp5mc1, Atp5mf, Atp5mg, Atp5pd, Atp6v0c, Atp6v0e1, Atp6v0e2, Avpr1a, B2m, Baat, Bbox1, Bcap31, Bst2, Grcc10, C1qa, C1qb, C3, C4a, C4bpa, C4bpb,
C6, C8b, Ca3, Calm2, Ca5a, Ccl6, Cd47, Cdo1, Cers2, Cfb, Cfi, Clec4f, Cmbl, Cops9, Coxfa4, Cps1, Crot, Crp, Csad, Ctdsp2, Ctsc, Ctsh, Ctss, Cxcl11, Cxcl12,
Cycs, Cyp17a1, Cyp2c13, Cyp2e1, Cyp51, Cyp7a1, Cyp8b1, Dbi, Dcn, Dera, Dgat2, Dnaja1, Dnase1l3, Dnase2b, Dpyd, Dsg2, Dsp, Dstn, Ech1, Elovl5, Eno1, Errfi1, Esd, F11r, Fbxo9,
Fcer1g, Fcgr2b, Fetub, Fgb, Fgg, Fh, Fmo1, Fmo3, G0s2, G6pc1, Gapdh, Gas2, Gbe1, Gc, Gde1, Ghitm, Ghr, Glud1, Gnmt, Got1, Gpd1, Gpt, Gpx1, Gstk1, Gulo,
H1f0, HIST1H2BH, H3f3b, Hamp, Hbb-b1, Hebp1, Hmgcs1, Hmgn1, Hp, Hpx, Hrg, Hsd11b1, Hsd17b11, Hsd17b6, Id2, Id3, Idi1, Ifi27, Ifi27l2a, Ifitm3, Igfals, Igg-2a, Insig1, Insig2, Itih1,
Iyd, Kmo, Kmt2d, Krt18, Laptm4a, Ldha, Lgals3, Lgals9, LOC100361467, LOC100365106, LOC100365899, LOC257642, Mup4l1, LOC366772, Rup2l1, LOC683399, LOC686380, Rps2-ps42, Cox6b1, Lox, Lpcat3, Lrtm2, Lyz2, Mdh1, Mgst1,
Mgst3, Mid1ip1, Mlc1, Mpeg1, Msmo1, Msrb1, Mt2, Mtch2, Mug1, Myl12b, Myl6, Ndufa12, Ndufa3, Ndufa8, Ndufa9, Ndufb2, Ndufb4, Nfe2l2, Nnmt, Npc2, Nr1h4, Nsdhl, Oaf, Oat, Oaz1,
Obp3, Otc, Nupr1, Paics, Pald1, Pccb, Pck1, Pcsk9, Pdhb, Pecr, Pgpep1, Phyh, Pik3c3, Plaat3, Plbd1, Plg, Plin3, Pnp, Pon1, Pon2, Pon3, Por, Ppia, Ppp1r3b, Ppp1r3c,
Prdx4, Prodh1, Psma6, Psma7, Psmb8, Pzp2, Qdpr, Rcan1, Rdh16, Retsat, Fam241b, Stra6l, RGD1564318, Rgn, Rnase4, Rpl12, Rpl15, Rpl18, Rpl18a, Rpl7a, Rpl8, Rplp0, Rpp21, Rps17, Rps2,
Rps3a, RT1-S3, Rup2, Sar1b, Scp2, Sdhd, Sds, Serbp1, Serpina1, Serpina3n, Serpina4, Serpina6, Serpinc1, Serpind1, Skp1, Slc13a4, Slc22a8, Slc25a15, Slc25a25, Slc25a3, Slc25a5, Slc2a2, Slc37a4, Slc38a4, Slc40a1,
Slco1b2, Sord, Sqstm1, Sult1a1, Tax1bp1, Tdo2, Ten1, Tf, Thrsp, Tm7sf2, Tmem106b, Tmem126a, Tmsb4x, Tsc22d1, Tspan31, Ttr, Ubb, Uox, Vamp7, Vamp8, Vdac2, Vdac3, Vkorc1, Xiap, Ywhaq,
Zfand6

Down-regulated or lower (299):
Eif1a, Cyp3a18, Ptpn2, Abcd3, Pomp, SPINK3, Spink1, Tmem205, Tat, Ugt2b1, Sec61g, Rpl36a, Steap4, Saa4, Ftcd, Mfsd2a, Fau, LOC100360491, Cfhr1, Retreg1, Atp5f1e, Hspa5, Ces1c, Fabp7, Uqcrh, Aldh1a1,
C9, Pygl, Rps21, Gsta5, Ndufa1, Mrfap1, Serinc1, Hsp90b1, Slco2a1, Eef2, Net1, Serpina3l, SLCO1A2, mt-Nd1, Amy1, F10, Eef1b2, Ehhadh, Mttp, Acox1, Rps27a, Pigr, Bsg, Fth1, Asgr1,
Calr, Ephx1, Cyp2c22, Rdh7, Apoc2, Pdia3, Rcl1, F2, Lrrc58, Aqp8, Proc, Rapgef4, Eif4a2, Sdc2, Cfh, Cyb5a, Akr1c1, Cyp3a23-3a1, Rps16, Rps8, Rpl13a, Col3a1, Hhex, Wfdc21, Fn1,
Grina, Stard10, Pdia6, Ndufab1, Ugt2b34, Cd302, Nudt4, Hbbl1, Cyp27a1, Nme2, Nampt, Fads1, Ubc, Slc27a5, Pah, Cd14, Shmt2, Rpl37, Rpl31, Rab30, Pnrc1, Rpl38, Vcp, LOC680367, Onecut1,
Dad1, Pemt, Cyp3a9, Apoa2, Akr7a3, Ptma, Rbm39, Slc41a2, Rpsa, LOC100362049, Yars1, Serpina3c, Srd5a1, Mgat2, Fads2, Hsp90aa1, Serpina7, A2m, Rpl35, Apom, Tmt1b, Hnrnpab, Cyp2d1, Morf4l2, Apob,
LOC100912446, Slc17a3, Rps18, Cisd1, Nars1, Ctsl, Ttc36, mt-Co2, Lbp, Gstm1, Rps29, Ddx5, Cyp2b2, Srsf5, Acadl, Pgrmc1, HBA1, Cat, Lect2, Uba52, Slc38a2, Rps12, Cidec, Bcl6, Ugt2b15,
Ei24, Btg2, Gsta1, Hacl1, Cyp2c11, Cox4i1, Rps27, C8a, Sorbs2, Serp1, Ivns1abp, Psmc3, Klf9, Egr1, Serpinf2, Apoa5, Cyp3a2, Rplp1, Dcxr, Inmt, Acaa1b, Kng2, Chpt1, Cyp2c23, Eif1,
St3gal1, Tcim, Nherf1, Mcl1, Cth, Hmox1, Fbxo3, Hba-a3, Sptssa, Tmem176b, Cyp2d2, Ptp4a1, Rpl22, Ftl1, Gsta3, Cyp1a2, Ptges3, Chdh, Stx18, Aars1, Rpl37a-ps12, Txnl1, Plrg1, Lurap1l, Cyp2b3,
G3bp2, Rps19, Sdc4, Rarres1, Mthfd1, Kng1, Clpx, Atp5f1b, Cyp2c6, Cela1, Itih2, Tgfbi, Dnajb9, Xbp1, mt-Cytb, Cyp4a3, Gstt3, Mif, Rpl28, Tubb2a, Gnl3, Osgin1, Prdx5, Chka, Abhd17c,
Ets2, Rps23, Onecut2, Dmgdh, Cyp4f1, Synrg, Rnf149, Ca8, Cxcl1, Pfkfb1, Dnajc3, Ddt, Sgk1, P4hb, Ang, Decr1, Serpina10, Ndrg2, Dhtkd1, Apcs, Cfhr2l1, Abcb11, Amacr, Apoc4, Pdia5,
Blvrb, Pcbd1, Ces1d, Ctsb, Cpt1a, Lamp2, Eif4g2, Tmt1a, Hao2, Rps3, Rpl11, Ppib, Sult1e1, Akr7a2, Tmem248, Eif4ebp3, Srpra, Cyp2a1, Mat1a, Aldh2, Fgl1, Ugt1a7c, Rps25, Dhrs7, Cyp2d3,
Echdc3, Lonp2, Hsd3b5, Pla1a, Igfbp2, Cyp2a2, Ccnl1, Acsm1, Spryd7, Rpl30, Sec61b, Tuba1c, Glul, Apoa1, Gstp3, Fdx1, Rpl4, Igfbp1, Slc10a1, Mapk14, Eci3, Eprs1, Manf
